Gene set: CPC015 MCF7 6H-cgp 20712 dihydrochloride-10.0
Species: Homo sapiens
Database: Enrichr library LINCS L1000 Chem Pert
Set type: genes differentially expressed after treatment with a drug or compound
Resource: https://clue.io/

Up-regulated or higher (13):
KRIT1, DSG2, NAXD, ZNF93, BATF, GAPDH, KCNK5, CLPTM1, ZPBP, NOTCH1, ZRSR2, NPRL3, CA12

Down-regulated or lower (6):
- ADRB3 (adrenoceptor beta 3)
- BAHD1 (bromo adjacent homology domain containing 1)
- DTNA (dystrobrevin alpha)
- GM2A (ganglioside GM2 activator)
- HAVCR1 (hepatitis A virus cellular receptor 1)
- NPR2 (natriuretic peptide receptor 2)
